Set: BRD-K83466397
Species: Homo sapiens
Database: Harmonizome dataset LINCS L1000 CMAP Chemical Perturbation Consensus Signatures
Set type: small molecule perturbation
Association: gene-small molecule associations by differential expression of gene following small molecule perturbation
Measurement: gene expression by L1000 assay

Increased expression (32):
- ENOSF1 (enolase superfamily member 1)
- PLCB3 (phospholipase C beta 3)
- XIC (X chromosome inactivation center)
- PLA2G5 (phospholipase A2 group V)
- MTARC2 (mitochondrial amidoxime reducing component 2)
- MCOLN1 (mucolipin TRP cation channel 1)
- ALPI (alkaline phosphatase, intestinal)
- ARHGEF11 (Rho guanine nucleotide exchange factor 11)
- THAP11 (THAP domain containing 11)
- DNASE2B (deoxyribonuclease 2 beta)
- SGSM3 (small G protein signaling modulator 3)
- PPP2CB (protein phosphatase 2 catalytic subunit beta)
- CCL18 (C-C motif chemokine ligand 18)
- ABCA3 (ATP binding cassette subfamily A member 3)
- SLC9A8 (solute carrier family 9 member A8)
- OLR1 (oxidized low density lipoprotein receptor 1)
- SLA (Src like adaptor)
- CTAGE11P (CTAGE family member 11, pseudogene)
- SDCBP (syndecan binding protein)
- FABP3 (fatty acid binding protein 3)
- ZBTB7C (zinc finger and BTB domain containing 7C)
- EVX1 (even-skipped homeobox 1)
- EIF4G1 (eukaryotic translation initiation factor 4 gamma 1)
- MAT2A (methionine adenosyltransferase 2A)
- STIP1 (stress induced phosphoprotein 1)
- AQP4 (aquaporin 4)
- MAST2 (microtubule associated serine/threonine kinase 2)
- FAM13B (family with sequence similarity 13 member B)
- TPP1 (tripeptidyl peptidase 1)
- PITPNA (phosphatidylinositol transfer protein alpha)
- DMC1 (DNA meiotic recombinase 1)
- ABHD8 (abhydrolase domain containing 8)

Decreased expression (47):
- GNAI1 (G protein subunit alpha i1)
- HSD17B10 (hydroxysteroid 17-beta dehydrogenase 10)
- RPS4Y1 (ribosomal protein S4 Y-linked 1)
- GRM6 (glutamate metabotropic receptor 6)
- APBB2 (amyloid beta precursor protein binding family B member 2)
- ADARB2 (adenosine deaminase RNA specific B2 (inactive))
- PROM1 (prominin 1)
- CA12 (carbonic anhydrase 12)
- SLC35B1 (solute carrier family 35 member B1)
- MAP4K4 (mitogen-activated protein kinase kinase kinase kinase 4)
- GALNT8 (polypeptide N-acetylgalactosaminyltransferase 8)
- DDX3Y (DEAD-box helicase 3 Y-linked)
- TMPRSS4 (transmembrane serine protease 4)
- OR7E24 (olfactory receptor family 7 subfamily E member 24)
- CDC42 (cell division cycle 42)
- EIF1AY (eukaryotic translation initiation factor 1A Y-linked)
- SFSWAP (splicing factor SWAP)
- PLSCR3 (phospholipid scramblase 3)
- KDM5D (lysine demethylase 5D)
- PRKY (protein kinase Y-linked (pseudogene))
- PDE10A (phosphodiesterase 10A)
- ELOVL6 (ELOVL fatty acid elongase 6)
- ATP10B (ATPase phospholipid transporting 10B (putative))
- ANXA10 (annexin A10)
- UGT8 (UDP glycosyltransferase 8)
- MRC2 (mannose receptor C-type 2)
- NID2 (nidogen 2)
- TLL2 (tolloid like 2)
- ABCA4 (ATP binding cassette subfamily A member 4)
- ATP5ME (ATP synthase membrane subunit e)
- PFKL (phosphofructokinase, liver type)
- DDIT3 (DNA damage inducible transcript 3)
- TFF1 (trefoil factor 1)
- ACSL5 (acyl-CoA synthetase long chain family member 5)
- SEMA3F (semaphorin 3F)
- ENOPH1 (enolase-phosphatase 1)
- NLRP1 (NLR family pyrin domain containing 1)
- FAM171A1 (family with sequence similarity 171 member A1)
- NEK3 (NIMA related kinase 3)
- TMSB10 (thymosin beta 10)
- APOH (apolipoprotein H)
- AP1M2 (adaptor related protein complex 1 subunit mu 2)
- SOX11 (SRY-box transcription factor 11)
- EBF2 (EBF transcription factor 2)
- UTY (ubiquitously transcribed tetratricopeptide repeat containing, Y-linked)
- CCND2 (cyclin D2)
- DIDO1 (death inducer-obliterator 1)
